Nepafenac
Homo sapiens, Enrichr library LINCS L1000 Chem Pert Consensus Sigs

Set type: genes differentially expressed after treatment with a drug or compound
Resource: https://maayanlab.cloud/sigcom-lincs/#/Download

Up-regulated or higher (245):
HOXB6 EIF5A CLTB CHGB MOK POLE2 RARRES2 TUBG1 STMN2 PEX11A LGALS2 KIF5B EEF1A2 TFF1 LAMP5 KANK2 PRF1 NPY1R THBS2 TTR DCK WASF1 COL3A1 HILPDA FOXF1
ECM1 PPP1R1A DHRS11 SLC43A3 FABP6 PSMC2 UBE2S ESR1 GRAMD4 CRIP1 MCOLN1 ACADVL CLNS1A TCN1 GPRC5A TRAPPC4 PSCA TOP2A ODC1 UCK2 SECTM1 MRPL34 UCP2 CDR2L DCPS
HOXC6 GNAS ARPC3 LRRC15 PTRH2 UQCRQ AREG CRY1 CYB561D2 AMPH PNPLA6 PTGES2 SCD5 CARHSP1 BABAM1 PKN1 MMP11 TIGAR KRT18 NRIP1 TMEM126B CAP2 PLEKHJ1 C1QBP DCHS1
SPRR3 BAD SACS NDUFB2 CD320 TIMM8B NFKBIE COQ2 MAFB MBOAT7 TAX1BP3 C3 LY6E MCUB ADAMTS1 CILP OPN3 CD36 HNRNPAB FRZB ALG8 MSLN GPX1 RAB31 CHCHD3
DDRGK1 PTGER3 THAP12 NAT1 MAN1A2 RGS19 HMBS CA12 UBP1 CPB1 DDA1 NT5DC2 UPK3B HIGD1A KRT13 MED13 CDC34 NOP16 ATP5MF ATP5F1D GRIA2 SST P2RY14 POP7 BTG3
SLC25A24 SUB1 TIMM13 HOXA11 MEIS1 F2R ITGB1BP1 EXOSC4 REXO2 ADRA2A RRS1 MAPKAPK2 DUSP7 SLC20A1 REEP1 RUVBL1 PAK1 PCNA PLXNC1 RBM38 COL6A2 PPP1R15A JPT1 RRM2 CIDEC
UBE3C FEN1 L1CAM SLC4A2 GEM PLIN1 FASN C1S ASRGL1 LYZ SLIT2 TBC1D9 PHTF2 PDGFRL COA4 ISL1 COL6A1 LUM OSBPL10 SERPINF1 IDH3A RNF144A SNAP25 CSRP2 CYCS
PTP4A3 FZD2 DLD SAC3D1 RGS5 PCLAF UBE2N FAM50A C2CD2 LSM7 MXRA5 CALD1 SEMA3B GUCY1A1 RHCG MRPL12 LAMB1 SFRP1 RETREG1 NNMT TMOD1 PITX1 FILIP1L MRPL3 SNRNP25
MYRF HOXB2 MMD TSPAN13 ADIPOQ GRWD1 PTS NFKB2 CCNE1 ATP6V1D CNPY3 PXDN NELL2 TCIM NOP56 TYMS HTR3A PFDN2 NUSAP1 ASPN BST2 DAXX HBB LTB RESF1
AQP3 PRKAR2B ABCC5 RTN1 CDC45 NTS SLC38A1 IGF1 PLAT THAP11 DEGS1 FIS1 SPON2 SIAH2 SELENOP KRT7 TRAPPC3 NPY MFAP5 PRDX2

Down-regulated or lower (245):
ABCA8, ABLIM1, ACOX2, ACP6, ACTA1, ACTA2, ADA2, ADD3, ADIRF, AKR1C3, ALDH5A1, ALDH6A1, AMACR, ANXA1, ANXA4, AOC1, AOX1, APOD, AQP1, AQP9, ATP5MC2, AZGP1, BNIP3L, BTG1, CANX,
CAPN3, CCDC28A, CD44, CD52, CDC20, CDC25B, CDC42EP3, CDH3, CDHR1, CDKN1A, CEACAM1, CEACAM5, CEACAM6, CHI3L1, CIAO3, CKM, CNN3, COL21A1, COL2A1, COL9A2, COLEC12, COMT, COQ8A, COX15, CPA3,
CRABP1, CRYBG1, CXCL3, CXCL5, CYTL1, DAZAP2, DDAH1, DDB2, DDIT4, DEFA4, DEPTOR, DKK3, DLK1, DNMBP, DYNC1I1, EFCAB14, EIF2D, EIF5, ELMO1, ENO1, ENPP4, EPHA3, EPHB2, ERLIN2, FABP1,
FABP7, FAM171A1, FAR2, FCGBP, FERMT1, FLG, FTH1, FZD6, GABRP, GALC, GALNT1, GALNT10, GLUD1, GLUD2, GM2A, GNA13, GNAI1, GNAQ, GOLPH3L, GPC4, GPX2, GSE1, HAUS4, HERPUD1, HLF,
HMOX1, HNMT, HPGDS, HSP90AA1, HSPA2, HTRA1, ID3, ID4, IFI44, IFI44L, IFIT2, IGLL1, IKZF1, IL17RB, IRS2, ITGA5, ITGA6, IVNS1ABP, JUN, KDM3A, KLF5, KLF9, KRT15, KRT23, KRT5,
LAMP1, LAMP3, LEFTY1, LGMN, LTBP1, LY75, MAGED1, MAOB, MAP1LC3B, MARF1, MB, MCTP1, MFAP3L, MID1, MT1E, MT1F, MT1G, MT1H, MT1HL1, MT1X, MT2A, MXI1, MYB, MYBPC1, MYLIP,
NAV2, NDRG1, NEBL, NFASC, NFATC3, NFIB, NKX2-1, NR1D2, NT5E, NTRK2, OGA, OLFM4, PABPC3, PADI2, PAN2, PCDH9, PDGFC, PER2, PFKL, PHLPP1, PLEKHB1, PLPP3, POSTN, POU4F1, PRKD3,
PROM1, PRTN3, PRUNE2, PTPN4, PTPRZ1, PTX3, RALB, RCBTB2, RGCC, RHOBTB3, RIN3, RNASE1, RNF128, RORA, RPS6KA2, S100A10, S100A2, S100P, SAP18, SATB2, SCGB1A1, SCN3A, SEC63, SEL1L, SERPINA3,
SFTPC, SKAP2, SLC15A2, SLC17A3, SLC2A10, SLC39A8, SLC67A1, SMPDL3A, SNCA, SORL1, SOX9, SPOCK1, SPP1, SPRY2, SPTBN1, TARBP1, TENT5A, TFDP2, TFF3, TFPI, TIMM22, TLE4, TOMM20, TP63, TPSAB1,
TPSB2, TSPAN4, TSPAN5, TSPAN7, TSPAN8, TSPYL5, TTN, TUBA4A, TUBB2B, TXNIP, TYRP1, UCHL1, VAMP3, VWF, WIF1, WWOX, YBX3, YWHAZ, ZBTB10, ZFP36L2
